Organism: Homo sapiens
Source: Harmonizome dataset Carcinogenome Chemical Perturbation Carcinogenicity Signatures
Set type: small molecule perturbation
Association: gene-small molecule perturbation associations by differential expression of gene following small molecule perturbation
Measurement: gene expression by L1000 assay

Increased expression (70):
- ZNF586 (zinc finger protein 586)
- ST6GALNAC2 (ST6 N-acetylgalactosaminide alpha-2,6-sialyltransferase 2)
- STAP2 (signal transducing adaptor family member 2)
- HAUS3 (HAUS augmin like complex subunit 3)
- ZNF589 (zinc finger protein 589)
- ZNF134 (zinc finger protein 134)
- ZNF587B (zinc finger protein 587B)
- GAGE8 (G antigen 8)
- CSAG2 (CSAG family member 2)
- RPS6KA1 (ribosomal protein S6 kinase A1)
- CORO1A (coronin 1A)
- AIDA (axin interactor, dorsalization associated)
- ZNRF2 (zinc and ring finger 2)
- CTSZ (cathepsin Z)
- MAGEA12 (MAGE family member A12)
- ZNF532 (zinc finger protein 532)
- PRPF3 (pre-mRNA processing factor 3)
- PCK2 (phosphoenolpyruvate carboxykinase 2, mitochondrial)
- NOL11 (nucleolar protein 11)
- GATAD2A (GATA zinc finger domain containing 2A)
- RAD51AP1 (RAD51 associated protein 1)
- PSMA1 (proteasome 20S subunit alpha 1)
- FGD6 (FYVE, RhoGEF and PH domain containing 6)
- XDH (xanthine dehydrogenase)
- CHAMP1 (chromosome alignment maintaining phosphoprotein 1)
- MYO19 (myosin XIX)
- CLCN2 (chloride voltage-gated channel 2)
- ZNF671 (zinc finger protein 671)
- SPON2 (spondin 2)
- PLPP6 (phospholipid phosphatase 6)
- PMM2 (phosphomannomutase 2)
- SMIM44 (small integral membrane protein 44)
- AGK (acylglycerol kinase)
- TPP2 (tripeptidyl peptidase 2)
- PEX26 (peroxisomal biogenesis factor 26)
- PNPLA4 (patatin like domain 4, phospholipase and triacylglycerol lipase)
- POGLUT2 (protein O-glucosyltransferase 2)
- ZNF197 (zinc finger protein 197)
- ZNF266 (zinc finger protein 266)
- ZNF329 (zinc finger protein 329)
- PRKACB (protein kinase cAMP-activated catalytic subunit beta)
- POM121C (POM121 transmembrane nucleoporin C)
- ABCF1 (ATP binding cassette subfamily F member 1)
- DKC1 (dyskerin pseudouridine synthase 1)
- LOC124905557 (eukaryotic translation initiation factor 1A, X-chromosomal)
- CCL15 (C-C motif chemokine ligand 15)
- WASF1 (WASP family member 1)
- GRB7 (growth factor receptor bound protein 7)
- ELF2 (E74 like ETS transcription factor 2)
- AP3S1 (adaptor related protein complex 3 subunit sigma 1)
- SH2B3 (SH2B adaptor protein 3)
- PRDM5 (PR/SET domain 5)
- UTP3 (UTP3 small subunit processome component)
- DAZAP1 (DAZ associated protein 1)
- ZNF195 (zinc finger protein 195)
- EVL (Enah/Vasp-like)
- RAD54L2 (RAD54 like 2)
- PUDP (pseudouridine 5'-phosphatase)
- CEP72 (centrosomal protein 72)
- FNBP1L (formin binding protein 1 like)
- MAGEA2B (MAGE family member A2B)
- SPC25 (SPC25 component of NDC80 kinetochore complex)
- HSPBAP1 (HSPB1 associated protein 1)
- DNMT3B (DNA methyltransferase 3 beta)
- BNC2 (basonuclin zinc finger protein 2)
- TRIM39-RPP21 (TRIM39-RPP21 readthrough)
- NES (nestin)
- ALK (ALK receptor tyrosine kinase)
- KIRREL1 (kirre like nephrin family adhesion molecule 1)
- PALS2 (protein associated with LIN7 2, MAGUK p55 family member)

Decreased expression (141):
- CHMP4B (charged multivesicular body protein 4B)
- TNIP1 (TNFAIP3 interacting protein 1)
- GADD45B (growth arrest and DNA damage inducible beta)
- PCNA (proliferating cell nuclear antigen)
- DIPK1A (divergent protein kinase domain 1A)
- DNAJA3 (DnaJ heat shock protein family (Hsp40) member A3)
- COG2 (component of oligomeric golgi complex 2)
- HAT1 (histone acetyltransferase 1)
- CLPX (caseinolytic mitochondrial matrix peptidase chaperone subunit X)
- DNAJC15 (DnaJ heat shock protein family (Hsp40) member C15)
- CRK (CRK proto-oncogene, adaptor protein)
- COG7 (component of oligomeric golgi complex 7)
- CIAPIN1 (cytokine induced apoptosis inhibitor 1)
- GOLT1B (golgi transport 1B)
- TCTA (T cell leukemia translocation altered)
- RND1 (Rho family GTPase 1)
- IL10RB (interleukin 10 receptor subunit beta)
- DDRGK1 (DDRGK domain containing 1)
- PAM16 (presequence translocase associated motor 16)
- GATB (glutamyl-tRNA amidotransferase subunit B)
- COX7A1 (cytochrome c oxidase subunit 7A1)
- KRT14 (keratin 14)
- CPPED1 (calcineurin like phosphoesterase domain containing 1)
- MPHOSPH8 (M-phase phosphoprotein 8)
- AKIRIN1 (akirin 1)
- BFAR (bifunctional apoptosis regulator)
- MLEC (malectin)
- HSPA1A (heat shock protein family A (Hsp70) member 1A)
- RGS2 (regulator of G protein signaling 2)
- NUBPL (NUBP iron-sulfur cluster assembly factor, mitochondrial)
- NABP2 (nucleic acid binding protein 2)
- THAP11 (THAP domain containing 11)
- GTF2H3 (general transcription factor IIH subunit 3)
- IGFBP7 (insulin like growth factor binding protein 7)
- CCDC69 (coiled-coil domain containing 69)
- MAGT1 (magnesium transporter 1)
- PHACTR4 (phosphatase and actin regulator 4)
- FBXO21 (F-box protein 21)
- MCM6 (minichromosome maintenance complex component 6)
- REXO2 (RNA exonuclease 2)
- UBOX5 (U-box domain containing 5)
- SLC25A12 (solute carrier family 25 member 12)
- SNRPB (small nuclear ribonucleoprotein polypeptides B and B1)
- ABHD18 (abhydrolase domain containing 18)
- SUGCT (succinyl-CoA:glutarate-CoA transferase)
- LBHD1 (LBH domain containing 1)
- LCAT (lecithin-cholesterol acyltransferase)
- NT5C2 (5'-nucleotidase, cytosolic II)
- RFC2 (replication factor C subunit 2)
- OGFOD1 (2-oxoglutarate and iron dependent oxygenase domain containing 1)
- VCAN (versican)
- SLC17A5 (solute carrier family 17 member 5)
- ACAA1 (acetyl-CoA acyltransferase 1)
- ICAM4 (intercellular adhesion molecule 4 (Landsteiner-Wiener blood group))
- GADD45G (growth arrest and DNA damage inducible gamma)
- ATG9A (autophagy related 9A)
- AP5S1 (adaptor related protein complex 5 subunit sigma 1)
- H2AC25 (H2A clustered histone 25)
- UNKL (unk like zinc finger)
- HLA-A (major histocompatibility complex, class I, A)
- HAGH (hydroxyacylglutathione hydrolase)
- RIOK3 (RIO kinase 3)
- IDH3B (isocitrate dehydrogenase (NAD(+)) 3 non-catalytic subunit beta)
- LZTS3 (leucine zipper tumor suppressor family member 3)
- CRYGD (crystallin gamma D)
- NNT (nicotinamide nucleotide transhydrogenase)
- GATC (glutamyl-tRNA amidotransferase subunit C)
- TMBIM4 (transmembrane BAX inhibitor motif containing 4)
- IDH2 (isocitrate dehydrogenase (NADP(+)) 2)
- MAP3K8 (mitogen-activated protein kinase kinase kinase 8)
- HLA-B (major histocompatibility complex, class I, B)
- METTL8 (methyltransferase 8, tRNA N3-cytidine)
- DDOST (dolichyl-diphosphooligosaccharide--protein glycosyltransferase non-catalytic subunit)
- KRIT1 (KRIT1 ankyrin repeat containing)
- S100A7 (S100 calcium binding protein A7)
- GCN1 (GCN1 activator of EIF2AK4)
- PLPBP (pyridoxal phosphate binding protein)
- RNF170 (ring finger protein 170)
- ACADSB (acyl-CoA dehydrogenase short/branched chain)
- HLA-E (major histocompatibility complex, class I, E)
- RSL1D1 (ribosomal L1 domain containing 1)
- DDX19A (DEAD-box helicase 19A)
- FOXO4 (forkhead box O4)
- LYRM4 (LYR motif containing 4)
- SLC38A12 (solute carrier family 38 member 12)
- ASH2L (ASH2 like, histone lysine methyltransferase complex subunit)
- EIF3I (eukaryotic translation initiation factor 3 subunit I)
- SYT17 (synaptotagmin 17)
- HOPX (HOP homeobox)
- P3H1 (prolyl 3-hydroxylase 1)
- COQ9 (coenzyme Q9)
- PEF1 (penta-EF-hand domain containing 1)
- LOC124900388 (uncharacterized LOC124900388)
- TRIM16 (tripartite motif containing 16)
- ISCU (iron-sulfur cluster assembly enzyme)
- F2R (coagulation factor II thrombin receptor)
- PPID (peptidylprolyl isomerase D)
- HLA-C (major histocompatibility complex, class I, C)
- ABAT (4-aminobutyrate aminotransferase)
- TSNAX (translin associated factor X)
- PIH1D1 (PIH1 domain containing 1)
- ZMAT3 (zinc finger matrin-type 3)
- MAGEH1 (MAGE family member H1)
- YAF2 (YY1 associated factor 2)
- KIAA0319L (KIAA0319 like)
- MEGF8 (multiple EGF like domains 8)
- KRT16 (keratin 16)
- NSFL1C (NSFL1 cofactor)
- NMRK1 (nicotinamide riboside kinase 1)
- TMEM230 (transmembrane protein 230)
- GAA (alpha glucosidase)
- PMVK (phosphomevalonate kinase)
- TSPAN31 (tetraspanin 31)
- NOP56 (NOP56 ribonucleoprotein)
- ING4 (inhibitor of growth family member 4)
- CDH22 (cadherin 22)
- PUS1 (pseudouridine synthase 1)
- OPA3 (outer mitochondrial membrane lipid metabolism regulator OPA3)
- GLTP (glycolipid transfer protein)
- CHUK (component of inhibitor of nuclear factor kappa B kinase complex)
- FLG (filaggrin)
- PNRC1 (proline rich nuclear receptor coactivator 1)
- AKR1C3 (aldo-keto reductase family 1 member C3)
- CD300C (CD300c molecule)
- AKR1C1 (aldo-keto reductase family 1 member C1)
- AMACR (alpha-methylacyl-CoA racemase)
- DHRS4 (dehydrogenase/reductase 4)
- CDS2 (CDP-diacylglycerol synthase 2)
- CHRNB1 (cholinergic receptor nicotinic beta 1 subunit)
- FLCN (folliculin)
- ATRN (attractin)
- MSMB (microseminoprotein beta)
- SETD3 (SET domain containing 3, actin N3(tau)-histidine methyltransferase)
- SNX5 (sorting nexin 5)
- HP1BP3 (heterochromatin protein 1 binding protein 3)
- ABHD11 (abhydrolase domain containing 11)
- RBBP5 (RB binding protein 5, histone lysine methyltransferase complex subunit)
- ALDH3A1 (aldehyde dehydrogenase 3 family member A1)
- COX5A (cytochrome c oxidase subunit 5A)
- DHTKD1 (dehydrogenase E1 and transketolase domain containing 1)
- KLHL27 (kelch like family member 27)

Gene list: CRCGN015_MCF10A.TP53.M_24H:E24
norethindrone 11.12 um perturbation at 24 h in MCF10A.TP53.M (Carcinogenome)
